Gene set: MET_knockout_256_GSE25583
Species: Homo sapiens
Database: Enrichr library Kinase Perturbations from GEO
Study: GSE25583
Set type: genes differentially expressed after knockdown, knockout, mutation or overexpression of the named gene
Resource: http://www.ncbi.nlm.nih.gov/geo/

Up-regulated or higher (300):
ABCA3, ABCD3, ABHD17C, ABRAXAS2, ACADSB, ADAM9, ADAT2, AFTPH, AGPAT3, AK3, AKAP7, AKR1A1, ALDH1A1, ALDH6A1, ALDOA, ALDOB, ANKRD10, ANPEP, ANXA6, APOH, APPL2, ARAF, ARL1, ARL6IP4, ARPP19,
ASB8, ATF4, ATF7IP, ATG5, ATP5F1A, ATP5F1D, ATP5MJ, ATP5PD, ATPAF2, AZGP1, BAAT, BAG1, BCAS2, BCL2L13, BET1L, BKGD, BLOC1S6, BLVRB, BPIFB4, BROX, C12orf57, C1orf115, C9orf40, CARHSP1, CBR1,
CCNL1, CD164, CD1D, CDO1, CETN3, CFAP97, CFB, CGGBP1, CHCHD10, CHCHD7, CHMP2A, CHMP5, CLDN12, CLDN2, CLP1, CMAS, CMBL, CNIH4, COPB2, COPS5, COQ2, COX4I1, COX6A1, CS, CST3,
CTNNB1, CTSB, CUL1, CYB5A, CYP2E1, DAZAP2, DCAF11, DCN, DCUN1D5, DDT, DPM3, DTNBP1, DUSP23, DYNLT3, EBP, ECI2, EEF1B2, EHHADH, EI24, EIF2S3, EIF3K, EIF4EBP2, ELOVL5, EMG1, ENOPH1,
ERGIC2, ETFA, EVI5, FAU, FH, FTH1, GABARAP, GAK, GJB2, GLO1, GLRX5, GNS, GSTZ1, H3C2, H6PD, HADHB, HNF4A, HSD17B11, HSP90B1, HSPB8, HSPE1, HTR1F, IDH2, IFT20, IGBP1,
IGFBP4, IMMT, INTS6L, ISCA1, ITIH2, KIAA0232, LAMP2, LGALS8, LGALS9B, LPAR6, LPCAT3, LSM14A, LSM7, LUC7L2, LUC7L3, MAGOH, MCCC1, MGRN1, MLF2, MOCS2, MPND, MRPL30, MRPS18C, MRPS23, MRPS6,
MSRB1, MTPN, NAT1, NDFIP2, NDUFA7, NDUFB4, NDUFB5, NDUFS4, NDUFS7, NECAB1, NFKBIZ, NIT2, NPC2, NPM1, NPR2, NR1H3, NSFL1C, NSMAF, NTAN1, NUDT16, NUDT4, NUP42, NUP62, NXF1, OAZ1,
ONECUT2, OS9, P2RY1, PA2G4, PABPN1, PAH, PAIP2, PCBD2, PCCB, PCGF1, PCK1, PDHA1, PGM1, PGRMC1, PHACTR4, PID1, PJA2, PLG, PLRG1, POLR2G, PON1, PPP2CB, PPP4R1, PRDX5, PRKCSH,
PRPS1, PSMA4, PSMA7, PSMB4, PSMB7, PSMC5, PSMD12, PSME3, R3HDM2, RAB24, RAB28, RAB35, RAB40C, RAB5C, RABAC1, RALBP1, RANBP10, RARRES2, RASSF3, RBP4, REEP6, RER1, RETREG2, RIOK1, RIOX2,
RNF145, RNF44, RPL10, RPL30, RPL36AL, RPL37A, RPL39, RPP21, RPS3, RPS4Y1, S100A10, SAV1, SCAMP4, SDHAF4, SEL1L3, SELENOK, SELENOP, SELENOS, SEM1, SERPINA1, SERPINC1, SFR1, SLC25A3, SLC30A6, SLC38A4,
SLC5A6, SLC66A2, SMAP1, SNX16, SNX7, SOD2, SPTSSA, SQOR, STARD10, STARD8, STK4, SUGP1, SYPL1, TAX1BP1, TEX261, TEX264, TIMM8A, TMEM120A, TMEM176B, TMEM203, TOLLIP, TOMM7, TOR1B, TRIAP1, TRIM39,
TRIP12, TTR, TXN2, UBE2A, UBE2G1, UBE2Q1, UBR5, UBXN1, UGT2B10, UGT2B7, UQCRB, UQCRC2, VAMP8, VAPA, VPS29, WBP4, XYLB, YKT6, YWHAB, ZBTB35, ZCRB1, ZFAND3, ZNF12, ZNF263, ZNF362

Down-regulated or lower (300):
MFSD2A SCAMP2 MMRN2 COQ5 PRRC1 NDUFS6 MAP2K3 RPN2 KYAT1 NKIRAS2 ASB2 INTS4 AK2 TOB2 LZTS1 MED23 POLE3 TSFM NIPBL USO1 STK26 RMC1 IGF1 CSTB IFT27
MYD88 C8G EBPL SEMA4B FOXO1 NEDD1 TRMT1L SIL1 PRDX4 KLHL27 F10 RAPGEF3 SLC27A5 SLC6A13 RDH11 TLCD2 FAM53C RANGAP1 BCL6 RYK RPS14 RAB8A ECHS1 HAGH DHRS7B
PRKAG1 COG8 MIF PAK1 ANTKMT AP1M1 CD47 TMEM205 CFI AMMECR1L DPM2 NME1 BLVRA EDNRA F5 IRGQ C5 SERPINA10 GOLIM4 IGFALS GSPT1 SSU72 IFT43 BOLA3 HDHD3
NEDD4L NAXE DHX38 PEMT EMCN CENPA UPB1 RAB14 POLDIP2 CACFD1 AKR7A2 MIX23 APOC4 MRPS9 RBM42 EIF4H MRPL17 GUK1 FAH ECD PRPF18 TXNRD2 SREBF2 SLC31A1 MRPS5
GSTK1 GPT2 HMG20B NAPG GM2A MRPL46 RPS12 APBB2 B3GNT1 STX12 SUPT3H PDZK1 SGPP1 UBE2O SLC25A5 SMOC1 MAPKAP1 ARF1 HAT1 TEFM GLDC LPIN2 ELOF1 CYP4F12 CHCHD1
RPL38 NDEL1 AMBP PALS2 UVRAG JUN PPIF ERG28 CXCL16 GPR153 ACSL5 FMC1 SNRNP25 C21orf91 DBNL PSMG3 VPS28 LRP10 ATP6V0A2 MRPL2 YIF1B DDRGK1 POGLUT1 UXT C8B
COPZ1 GRB7 ITIH4 FLT1 PLA1A SAR1A DDX54 FAM174C ZBTB7A QPRT PON2 MTRES1 HMGXB3 RPL24 ERP29 VAMP3 PARK7 CTSH MRPS30 PITPNB ETFB SZRD1 TPST1 MRPL38 HDAC2
APOA1 SEC61B C5orf15 CLPTM1L SERPINB6 KLHDC2 ARHGEF3 RPA1 RPL28 SDC2 POLR1A POP5 REEP3 SSR2 FBL S100A16 ATP5F1B ZNF597 SEC24C ESAM PIH1D1 ZNF148 DYM NSMCE1 RBFA
CES1 FCER1G RNASET2 PTTG1IP EIF3I COA8 SLC25A19 GTF3A TDRD7 KLKB1 SMARCD2 LMF1 BRI3 TRAP1 HPX SERPINA11 UBAC2 TBCD PGLS CMTM6 ACADS HYAL2 HGFAC SAP30L TSLIG3A
EIF3G ATF6B NAXD RBM28 GTF2F2 RELA RPL7A RIT1 RPS26 SELENOH SCAMP1 ADRA1A FFAR1 TAF10 MRAP BRK1 TRIR TTLL5 SERPINF1 LAMP1 SUZ12 ANGPTL4 SFXN1 TMEM208 EML4
SERPINA9 PYCR2 IFITM2 HNRNPC PUM1 RAP1GDS1 LEPROT MRPL28 PLOD3 RRP15 CD74 HIBADH LMNA POMP RPL18 GLG1 PRCP ATP1A1 SPPL3 IMPDH2 LRRK1 RPS10 ERRFI1 TUFM ZFP36
EMC2 CUL7 HAL NUBP1 PSMA2 COPE FAM234A GARS1 TMEM256 COPA ICAM2 ISY1-RAB43 IL17RC ACOX2 JMJD8 BCAS3 POLR2F SF3A1 BSCL2 HMGN1 DNAJB6 SEC22B NT5C3A CSK ITIH1
